Organism: Homo sapiens
Source: Enrichr library LINCS L1000 Chem Pert Consensus Sigs
Set type: genes differentially expressed after treatment with a drug or compound
Resource: https://maayanlab.cloud/sigcom-lincs/#/Download

Up-regulated or higher (245):
KRT17, HSPA8, SCGB2A1, HEY1, KRT16, HLTF, MAF, PTN, ZIC1, EFHD1, PCSK2, CD40, WFDC1, FOSB, CYCS, LGR5, ADAMTS5, HIGD2A, CENPF, ARNT2, PIP, TFRC, AP5M1, EPHA4, TLN1,
DYNC1I1, RNF167, PGF, CKAP2, LTF, MPPED2, SLC16A6, CCR1, ZNF672, PTCH1, PCNA, NID2, ACTR3B, PEG3, GAD1, NT5DC2, STAR, WDR7, TP63, MARCKS, HAL, DCT, OLFM4, SMC2, SNAI2,
INHBB, KCNJ16, CA4, QPCT, NTRK2, LIPG, TPCN1, NXT2, MNDA, PADI2, VDAC3, SUV39H1, PKM, FCER2, SCGB2A2, SLC26A3, CDC42EP4, CEACAM1, STC1, DSC1, RNASE6, EGLN3, KLK5, BBOX1, TIMM9,
GGCT, ECT2, PSMD2, MRPL35, OXA1L, TRIM45, CX3CL1, RBM34, FAM131A, AGRN, IGFBP5, MINK1, PIK3CB, REPIN1, KRT14, TRPS1, CTSV, GLRB, GNAS, NUAK1, POLR1D, OLFM1, GGA3, LY6E, ETV5,
COL1A2, PLPPR4, CXADR, IFIT1, ADAM23, KRT1, SHOX2, GATA3, SERPINB7, MECOM, THBS2, KRT2, DNAJA3, CCNA2, HMGA1, CFD, MRPS27, SCD5, TPX2, ENTPD1, NEFH, FH, PNMA8A, SHTN1, IMMT,
CHP2, GATM, MEFV, KCNJ2, VPS28, GOLGA8H, PLK2, CST6, STMN2, GJA1, DTL, SF1, TUBA4A, DLK1, CLCA1, CIAPIN1, RTN2, CPS1, NELL2, PLCB3, EIF3H, DGKZ, CCL8, HOXC10, EREG,
DHX32, CCN3, KRT23, BID, TRIM2, VTCN1, NUP85, CCNB1, MX1, AKR1B10, LYPD3, MMP7, TMEM45A, FARP1, GRIA2, IRF8, CLCN4, CAMK2B, FGF9, SYT17, RRP12, MID1, NOTCH3, VLDLR, HDAC9,
PDE4A, GABRP, LYST, LRRN3, STC2, LUM, CDC42EP1, CNTNAP2, PRR15L, TCTN2, RNH1, PTGDR2, SOX9, PRAME, MMP12, ATP6V1D, RPS4Y1, ADCY1, TXNDC9, CHGA, SMARCD3, S100A7, TYRP1, DLX5, KLK7,
SOSTDC1, OPHN1, SSX1, DCLK1, DIPK1A, PTGS2, CXCL5, NDUFB5, GOLGA8A, MELK, ENC1, FOXM1, SRGN, SCGB1D2, HSPA1A, FXR1, DIO2, IFI6, POPDC3, CCDC86, NDRG2, PLPP2, CX3CR1, ACSF2, KLF4,
CCR2, CCDC47, HSPH1, LIMCH1, PROM1, EPB41L3, TMC5, ASS1, NEK2, GPATCH8, VAV3, BHLHE41, STARD7, PPFIBP2, ADM, NCALD, FNBP1, TMEM132A, RRM1, PCLO

Down-regulated or lower (247):
AUTS2 WDR1 CHI3L1 COBLL1 TTC17 ALDH6A1 HSPD1 CLU PRKCZ ODC1 IGFBP2 DCLRE1C STK39 UAP1 SERPING1 TNS1 CCNE2 ZCCHC14 MB SC5D SYT1 STK32B NGRN RARRES2 SPRR3
AKR1C3 ACTG2 SPTBN1 GMDS IL1R1 PXDN KLF6 TM7SF2 ALCAM PLCB1 TGM1 GZMK BMP2 AREG ETS2 RAB13 EFNB2 ADIRF TACC1 REXO2 IFRD2 NHP2 CSRP1 KCNJ8 ITM2A
S100P CRK EMP2 VSIG4 FERMT2 CD81 CMTM6 SGPL1 TOX SLC19A2 VPREB1 MYO1B DNTT COL14A1 RAPGEF2 PSME4 MALL DIXDC1 FYB1 SYNE1 SLC27A2 ERAP1 CD59 GZMB PRKCB
GUK1 HSBP1 ERG FAM149A PSMF1 PHACTR2 ISG20 EIF4A1 NRP1 C1R EIF5 LAPTM4A MS4A4A SLC39A8 VPS13C ITPR3 SLC15A2 COQ8A LYPD1 DPYSL2 POLR2I TPD52L1 RUFY2 MAGEA12 IL33R
PITX1 ITGAV MAP1LC3B TRIOBP MVP C1QB FAM171A1 CD48 PDZD2 TMPRSS2 FBXO11 MCL1 NPL ATP8B1 RGS1 WWTR1 FN1 INHBA GLIPR1 GIMAP4 CCN2 HSD17B6 SLC12A2 ZNF329 CTBP2
NPY PKD2 STUB1 SNAP23 OAT HPGD TRAM1 SORBS1 CD99 ICAM2 PRUNE2 CFH TPM4 ABCB1 PRKCQ ELK3 MPRIP VAMP5 RPS6KA2 ACAT1 CDK6 KANK2 CSRP2 TFPI CHRDL1
MZB1 SH3TC1 MERTK PRDX4 BAG1 CNMD CYFIP2 ITGA6 MAST4 TIMP3 WASHC4 MN1 GLUL TSPAN1 CHD1 PIK3IP1 DHTKD1 ZNF91 PIM1 GPX3 CTSZ CEACAM6 MAP7 FSD1 SCRG1
CES1 FGF13 APOD EIF2AK3 CD163 KRT13 CHIC2 MXRA7 PRDX6 GZMA LPIN1 CD52 IGFBP6 CLIC1 JMJD6 ACTR2 HSD11B1 ITGB1 TMBIM1 DHRS3 AXL FABP5 PDPN AKAP13 SPINK1
TSPAN13 CRISP3 LYZ MED28 BZW1 RHOB SCAF4 CXCL12 MEF2A PTGER4 CD9 C1QA ATF3 CLDND1 TMEM176B AK1 SRPX2 IL6ST DCXR CPM ATP2A3 RNF130 TRAF5 CLIC5 DSTN
PLA2G2A CETN2 LPP CPA3 IL7R GATA6 CPT1A ALDH1A3 FHL1 RANBP9 TSC22D1 GLS SPRY2 FEZ1 GUCY1A1 CDC20 RBPMS C1S RABAC1 SLC35D1 PHLPP1 ANKS1A

Gene list: Ambelline
